Organism: Mus musculus
Source: Enrichr library RummaGEO DrugPerturbations 2025
Set type: genes differentially expressed after treatment with a drug or compound
Resource: https://rummageo.com/

Down-regulated or lower (52):
- Ada (adenosine deaminase)
- Adamts15 (ADAM metallopeptidase with thrombospondin type 1 motif 15)
- Adamts8 (ADAM metallopeptidase with thrombospondin type 1 motif 8)
- Ankrd34b (ankyrin repeat domain 34B)
- Boll (boule homolog, RNA binding protein)
- C5ar2 (complement component 5a receptor 2)
- Cabp7 (calcium binding protein 7)
- Casq1 (calsequestrin 1)
- Ccdc150 (coiled-coil domain containing 150)
- Cct6b (chaperonin containing TCP1 subunit 6B)
- Cd180 (CD180 antigen)
- Cdk5r1 (cyclin dependent kinase 5, regulatory subunit 1)
- Col14a1 (collagen, type XIV, alpha 1)
- Ctsd (cathepsin D)
- Dach2 (dachshund family transcription factor 2)
- Efcab10 (EF-hand calcium binding domain 10)
- Eva1c (eva-1 homolog C)
- Fam228a (family with sequence similarity 228, member A)
- Frey1 (Frey regulator of sperm-oocyte fusion 1)
- Gpr21 (G protein-coupled receptor 21)
- Icam2 (intercellular adhesion molecule 2)
- Ikzf1 (IKAROS family zinc finger 1)
- Irak4 (interleukin-1 receptor-associated kinase 4)
- Irf6 (interferon regulatory factor 6)
- Jph2 (junctophilin 2)
- Kcnh5 (potassium voltage-gated channel, subfamily H (eag-related), member 5)
- Kirrel2 (kirre like nephrin family adhesion molecule 2)
- Mettl18 (methyltransferase like 18)
- Mlph (melanophilin)
- Nefl (neurofilament, light polypeptide)
- Pcdha10 (protocadherin alpha 10)
- Pla2g4c (phospholipase A2, group IVC (cytosolic, calcium-independent))
- Pld5 (phospholipase D family member 5)
- Pld6 (phospholipase D family member 6)
- Plekhd1 (pleckstrin homology and coiled-coil domain containing D1)
- Prdm8 (PR domain containing 8)
- Mbp (myelin basic protein)
- Pgf (placental growth factor)
- Ptgs1 (prostaglandin-endoperoxide synthase 1)
- Rhov (ras homolog family member V)
- Slc1a6 (solute carrier family 1 (high affinity aspartate/glutamate transporter), member 6)
- Slc6a3 (solute carrier family 6 (neurotransmitter transporter, dopamine), member 3)
- Sncg (synuclein, gamma)
- Spi1 (Spi-1 proto-oncogene)
- Srms (src-related kinase lacking C-terminal regulatory tyrosine and N-terminal myristylation sites)
- Tal1 (T cell acute lymphocytic leukemia 1)
- Tbxas1 (thromboxane A synthase 1, platelet)
- Tlr4 (toll-like receptor 4)
- Tlr7 (toll-like receptor 7)
- Trpm6 (transient receptor potential cation channel, subfamily M, member 6)
- Tslp (thymic stromal lymphopoietin)
- Vgll3 (vestigial like family member 3)

Gene list: GSE101239 3 V 1 VALPROIC ACID MOUSE
Study: GSE101239
